Gene set: BRD-K68065987_MK-2206_A375_24_h_3.33_um
Species: Homo sapiens
Database: Harmonizome dataset LINCS L1000 CMAP Signatures of Differentially Expressed Genes for Small Molecules
Set type: small molecule perturbation
Association: gene-small molecule associations by differential expression of gene following small molecule perturbation
Measurement: gene expression by L1000 assay

Increased expression (65):
NPC1, GRN, MSMO1, TSC22D1, HMGCR, CHI3L1, NACC2, DHCR24, ERG28, TM4SF1, ADAMTS5, EIF1AY, ATP2B4, NPC2, S100A2, MMP1, S100A14, DHCR7, LAPTM4B, SFRP1, FADS2, HMGCS1, SQSTM1, PHLDA2, PMEL,
TM7SF2, PTGIS, TPP1, SOD2, GPNMB, ORAI3, NEAT1, TRIB2, LSS, CP, SCD, FABP7, RALGDS, TRIM29, DDR1, TYRP1, DDX3Y, AHNAK2, TAGLN2, CTSK, SLC67A1, SDCBP, CD9, ME1, SQLE,
FADS1, FDPS, GPR137B, CYP51A1, GNPDA1, IDI1, PRKAR1A, IRS2, INSIG1, SMPDL3A, HMOX1, LDLR, FDFT1, 1060P11.3, HMGA2

Decreased expression (43):
AKR1C3 APBB2 ASRGL1 CA2 CAMP CD200 CHAC1 CXCL14 CXCR4 DACH1 DCN DDIT4 DIRAS3 DNAJC12 GATM GPC3 GPER1 GSTM3 HEY1 ID3 IFI44 IFI44L IGFBP3 IGHM IGKV1-5
ISG15 JCHAIN LAPTM5 LIMCH1 LPL MEF2C NEFL NEFM NR3C1 PROM1 RELN RPIA SDC2 SDF2L1 SNAP25 SRGN TENT5A WNT5A
